High-Temporal-Resolution Transcriptome Analysis Anti-Igm-Stimulated GSE129536 1
Mus musculus, Enrichr library RNAseq Automatic GEO Signatures Mouse

Study: GSE129536
Set type: genes differentially expressed between conditions of a GEO RNA-seq study

Up-regulated or higher (250):
Kctd7, Zfp579, Relt, Sirt7, BC064078, Shld2, Meak7, Rmnd1, Mmp11, Slc66a1, Unc119, Zfp398, Diras2, Fam89b, S1pr4, Adrb2, Rab3a, Slc46a3, Zfp292, Ank1, Smpd1, Rhbdf2, Edaradd, Ceacam2, Zcchc18,
Slc67a2, Zrsr2-ps1, Adgra2, Il16, Tet1, Acad12, Rnf122, Pira13, H2bc8, Ahdc1, Sertad3, Nxpe5, Mpv17, Skint3, Cisd3, Gm10644, Zfp563, Gab3, Impg2, Tbxa2r, Tmem273, Rab19, Tmprss13, Zfp386, Zfp526,
Dyrk3, Ypel2, Avpr2, Lpar5, Sirt5, Carns1, Ttbk1, B3gnt8, St8sia1, Iffo1, Ccdc125, Ackr3, Cd276, Zfp7, Hdac11, Gm12537, Klrb1f, Tlr12, Casp9, Zfp467, Ppfia4, A430033K04Rik, Sall2, Zfp607a, Mtus1,
Tspan15, Bend5, Rnf169, Vangl2, Elmod3, Zfp414, Rgs3, Mindy1, 6330409D20Rik, Cbx8, Cep250, Mycl, Paqr7, Qrfp, Mblac2, Vmac, Gna15, Pglyrp2, Rdh12, Actr8, Dand5, Cep97, Cep19, Degs2, Narf,
E2f2, AC109138.1, Ptger3, Smpd3, Nudt7, Kcnj10, Samd10, Lilra6, Cyp4f37, Dna2, 1110059E24Rik, Mrgpre, Gimap7, Cep89, Cd55b, Sh2d3c, Dcaf5, Tspyl3, Zfp273, Parp16, Rnase12, Nqo2, Ebpl, Ldlrap1, Prr5,
Ffar1, Espl1, I830077J02Rik, Rab39a, Zfp354c, Tubg2, Rab3d, Gm10693, Stard5, Kcnj16, Rtl6, 4930522L14Rik, Klhdc1, Cd59a, Sigirr, Trim65, Fam117a, Zfp324, Fam78a, Fam149b, Tmem150b, Bcas1, Tnfaip8l2, Pdk2, Dnmbp,
Vstm4, Dpysl2, Slco6c1, Def6, Tmt1a, Ccdc69, Patz1, Hrh2, Bkgd, Arsi, AI413582, Nhs, D930048N14Rik, Fam3a, Lurap1, Nck2, Nudt16, 1700030K09Rik, Zfp781a, Iqce, Hap1, Zfp937, Commd8, Plpp3, Rgl2,
Rflnb, Ackr2, GM42688, 2610008E11Rik, Osbpl5, Prr12, Gm5127, Cbfa2t3, Gdf11, Mrap, Rhbdf1, Mr1, Mospd1, Zfp316, Map2k6, Milr1, Plekhg5, Arsk, Poli, Zfp442, Sh2b1, Ccne1, Zfp426, Xkrx, Arl4a,
Klhl36, Tmem143, Tkfc, Marveld2, Amer1, Trim59, H6pd, Mroh2a, 2810021J22Rik, Zfp287, Eno1b, Scamp5, Tlr11, Slc25a45, Cc2d2b, Gml, Sema4b, Pde4a, Nlrp1a, Wdr5b, Tlr4, Cbx6, Hes6, Armc3, Gapt,
RP23-389K5.5, Calhm2, Zfp53, Stxbp4, Cdcp1, Kcng1, Mylip, Arid3a, Slc36a1, Klf11, Sgpp2, Ddr1, 9930012K11Rik, Rab37, Phldb3, Chek2, Dexi, Pira2-ps1, Zkscan14, Gpr146, Abhd15, Pank1, Zfp61, Zfp961, Cmya5

Down-regulated or lower (250):
Aars1, Acsl4, Adipor2, ADSS, Ahr, Amd1, Ap1g1, Appbp2, Arl8b, Atf1, Atf4, Atl2, Atl3, Atp1b3, Atp6v1b2, Atp6v1c1, B3gnt7, B4galt1, B4galt5, Bag5, BC048403, Bcl2a1b, Bcl2a1d, Bcl2l11, Bend3,
Bhlhe40, Brix1, Btaf1, Ccdc59, Ccl4, Ccnd2, Ccnk, Ccr5, Cd44, Cd86, Cdk11b, Cdkn1a, Cebpg, Cebpz, Chd1, Chst10, Chtf8, Clic4, Clint1, Cnep1r1, Cops8, Coro1c, Crem, Crnkl1, Cry1,
Cse1l, Csnk1d, Ctnnb1, Cyp51, D16Ertd472e, Ddx54, Derl1, Dhx36, Dhx38, Dnajc21, Dot1l, Dusp4, Ehd1, Eif3j2, Eif4a1, Ergic2, Erf, Etf1, Ets2, Faf2, Fam167a, Fem1a, Fem1b, Fosl2, Fzr1, Gabpb1,
Gadd45b, Gch1, Ghitm, Gmfb, Gnl3, Golt1b, Gosr1, Got1, Gpcpd1, Gprc5a, Gtf2h1, Gtpbp4, Hccs, Hif1a, Hmgcr, Hmgcs1, Hmgn2, Hspa14, Ifrd1, Il1r2, Ildr1, Ilf3, Ing5, Ints15, Ipmk,
Itpkc, Kat5, Kdm2b, Kdm6b, Kpna1, Kpna2, Larp7, Litaf, Lonrf1, Lrp10, Lrrc41, Ltap1, Ltv1, Macir, Mafg, Med11, Med17, Morf4l2, Mpc1, Mphosph10, Mreg, Mrm1, Msmo1, Nab2, Nabp1,
Nampt, Nasp, Nbn, Nfkbib, Nfkbie, Ngdn, Nifk, Nipa2, Nmd3, Myc, Nolc1, Nop58, Nr1d2, Nr4a3, Nt5dc3, Nup35, Nup54, Nup98, Odc1, Opa3, Orai1, Osgin2, Pcna, Pdxk, Phc2,
Plek, Pmepa1, Poldip3, Pom121, Ppig, Ppm1a, Ppm1g, Ppp4r2, Prpf38a, Ptpn2, Rab11fip1, Rab20, Rab8b, Rars1, Relb, Rheb, Rilpl2, Riok1, Ripk2, Rnf2, Rnf4, Rpl7l1, Rragd, Rrn3, Rrp12,
Rrs1, Rybp, Samsn1, Sar1a, Satb1, Scamp2, Scyl2, Scyl3, Sema7a, Septin2, Sh2d2a, Slc15a3, Slc20a1, Slc25a33, Slc2a6, Slc31a1, Slc3a2, Slc72a1, Slc7a1, Smarca5, Smg8, Smim3, Snapc1, Snw1, Sp140,
Sp140l2, Sqstm1, Srp54a, Srp54b, Srsf3, Stat4, Stx11, Supt6, Taf5l, Tamalin, Tbc1d15, Tdg, Tent5c, Tex10, Tex30, Tiparp, Tmed5, Tmem248, Tmem41b, Tnfaip2, Tnfrsf1b, Top1, Tpst2, Traf1, Traf4,
Trmt10c, Trnt1, Tsr1, Ttc1, Tut1, U2af1, Uba6, Ube2e3, Ube2j2, Ube2n, Ube2z, Ubxn2a, Ubxn4, Uck2, Urb2, Utp15, Utp4, Vsir, Zc3h12c, Zc3h15, Zc3h18, Zdhhc13, Zfp747l1, Znhit3
